Dalcetrapib
Homo sapiens, Enrichr library LINCS L1000 Chem Pert Consensus Sigs

Set type: genes differentially expressed after treatment with a drug or compound
Resource: https://maayanlab.cloud/sigcom-lincs/#/Download

Up-regulated or higher (247):
VAMP8, HOXC10, NRGN, GSTO1, TUBB2A, RBFA, DUSP11, EHD1, HTRA1, XPNPEP1, PMF1, HMGB3, CDK2, VPS72, SLC20A1, NAT10, SUB1, TRAM2, AXL, COA4, MMD, RASA1, RPP40, CCNH, TLE1,
NYNRIN, F2RL1, HOOK2, JMJD6, VRK1, PPBP, GABRE, CASP4, RTF2, OTUB1, LDOC1, TCF7L1, CISH, HOXB6, MBOAT7, PWP1, SCAND1, HAL, EXOSC4, C4BPA, CRHBP, SRSF7, EGLN3, PLAU, TEX30,
ESR1, MEST, MYBL1, ITM2C, PSMD11, AGPAT2, ID4, TIMM17B, SDF2L1, OSGEP, ALDOA, NR2F6, TIMM8B, STAB1, RHBDF1, UCP2, SRSF6, TIPARP, JUN, NOLC1, MX2, CDC25A, PPIB, FCN3, MAMLD1,
CDC20, RPL10, VNN1, CHMP6, SHB, THBS1, ZYX, RUVBL1, PPP4C, FHL2, PLK1, PRODH, PUM3, FAH, CCDC86, AMIGO2, MRPL11, PEX3, HABP2, SDC4, DUSP3, RAB8A, LSM6, CAB39, CPA3,
RAB20, KCNJ15, RTL8C, LSM7, RBP4, ELN, PUF60, EDN1, CHD1L, AURKA, RFC3, TSLIG3A, HSPA14, TNFRSF12A, ADAM28, PNP, POGLUT2, TEX10, ACSM3, PPIP5K2, EIF4A1, TUBB4B, RAB5C, LSM1, TUBB3,
RANBP1, PA2G4, SPRR3, PMM2, NDE1, FGFBP1, CCNA2, IER2, PNO1, IGFBP4, LYRM1, EIF6, ADIRF, HAT1, HS3ST1, CCND1, CALR, ADK, FOSL1, ADAM8, PPIH, TAGLN2, AREG, PPP1R14B, AMOTL2,
DUSP1, BYSL, NUP85, SORL1, CGA, DCTPP1, RHOC, SNRPB, HOXB5, ADGRG6, CCL2, RIOX2, PSMC3, SMAD3, HOPX, IER3, EHD2, KRT18, MCL1, PF4, UBE2E3, LYPLA2, TSEN34, ZNF586, PPIF,
HNRNPD, REX1BD, CARD10, PXDN, NFATC4, ID2, HMGA2, RAB32, SUPV3L1, PLCB3, IGF2BP2, ANPEP, TSC22D2, NXT1, CCNC, HOMER3, PHLDA1, GRB14, TFDP1, PXMP2, LSM5, SFPQ, NREP, CLEC1B, NDUFB6,
CYP3A5, PLEK2, KLHL9, SUMO3, GLIPR1, NGRN, UAP1, LIMA1, HPGD, CCDC85B, ABCE1, NET1, FHOD1, ECD, FST, PTGS2, DDX21, ZBTB20, HAS2, CYTL1, NPTX1, MAT2A, PCK1, TIMM13, SDC1,
ZNF395, DUSP6, NUP93, DDA1, XPA, U2AF1, ICAM3, CRLF1, ARHGEF40, EIF5A, NME1, RPA3, ALCAM, KLF6, CALM3, CBFB, PARP2, SNRPG, GLO1, UPK1B, TRMT61B, CDCA4

Down-regulated or lower (239):
SLC3A2, CHI3L2, EEIG1, LOX, NRCAM, ITM2A, CSGALNACT1, FBXL14, CCNG2, NFASC, SERPINA3, GABARAPL1, RMND5A, AKR1C2, BIRC3, KLK2, BNIP3, HMOX1, CEBPD, MMP9, ZBTB38, FBXO34, XPOT, ARHGAP44, ME1,
CYP1B1, MTHFD2, SCNN1A, ANXA3, HMGCS1, NFE2L1, GULP1, SYBU, ASNS, AKR1B1, SLC7A5, AMPD3, PPM1H, ZNF277, DNAJB1, CKM, TRIM16, CDK19, SEPHS2, RARRES1, HNMT, NBL1, MT1M, MGAT4A, MAOB,
SYNM, LAMP3, PMP22, PIR, ATP2C1, CXCL1, SESN1, SORBS2, MSMB, HLA-DQA1, TMSB15A, BAG3, ALDH3A2, TNFAIP8, PTGDS, AOX1, COCH, TNFAIP2, CEMIP, S100P, CHAC1, TLK2, ARG2, SPRED2, LMO4,
TNFSF10, PHGDH, CXCL13, DNAJB4, LEF1, PCK2, ALDH3A1, NPC1, GALNT12, MSMO1, FNBP1, TRIB3, MBNL2, KLHL24, RNF6, SDCBP, CXCL9, CDC42EP3, KDM5D, TSPAN7, TXNRD1, ASS1, DNAJB6, IRS2, TBC1D31,
CLCN3, C1R, EPHX1, SOD2, SHMT2, CHGB, MMP7, POLR1D, C1QA, MAOA, SLC39A14, ATP6V0E2, CD40, IGFBP2, GNAS, RORA, MYBPC1, SLC7A11, PSAT1, CHI3L1, MLLT11, IDH1, RBP1, SCD, NEU1,
DDIT4, SCN3A, ARL6IP5, LCN2, PSPH, OPN3, CXCL6, GPRC5B, CHPT1, FABP5, ALOX5AP, C3, NPDC1, RRAGD, STOM, JAG1, XBP1, PENK, TSPAN8, FXYD3, CEBPG, QPCT, CLSTN1, APOD, MAFB,
HSPH1, PRSS21, HACD1, VGLL4, ACSL1, CYP51A1, ADA2, HSPA6, PCSK1, AQP3, FADS1, GFPT2, ASAH1, FKBP4, SLC7A1, CTH, HECA, FGR, NEFH, TSC22D3, OLFM4, CPE, CTSH, ATF4, EPB41L3,
SARAF, PLPP3, PRUNE2, GPNMB, ROBO1, DNAJC12, ANK2, SLC7A7, DCLK1, ENO2, HERPUD1, GRB10, PSAP, INSIG1, HTATIP2, RNF103, AEBP1, CXCL5, CPB1, ANKRD10, CXCL10, CLGN, CFB, WASL, ZKSCAN1,
KRT81, KCNJ2, SQLE, RALA, GPM6B, CCL19, MMP12, NDRG1, KLF5, PIEZO1, BASP1, TPD52, KYNU, TMEM158, SEMA4D, GABRP, SIDT2, CERK, ELOVL5, ACSL3, SRD5A1, NUPR1, CCL20, ENPP2, FZD6,
VLDLR, LTF, PLEKHA5, C1S, STC2, SCG2, RIMS3, DEPP1, TSPYL5, SCPEP1, GGH, PNRC1, PLBD1, GCH1
